# Pdx1-Oc1 Cooperatively Drive Endocrine GSE77896 2

Organism: Mus musculus
Source: Enrichr library RNAseq Automatic GEO Signatures Mouse
Set type: genes differentially expressed between conditions of a GEO RNA-seq study

Up-regulated or higher (250):
Dennd11, Tmed3, Serpinb1a, Gstp1, Nupr1, Wars1, Aldh4a1, Hkdc1, Nccrp1, Gamt, Stx18, Bckdk, Ttc39a, Jup, Krtcap2, Sec61b, H13, Tor2a, Sdsl, Hid1, Tmed6, Slc39a11, Nup62cl, Adgrg1, Ssr4,
Os9, Nabp2, Rsph3b, Bscl2, Ctsd, Zbtb42, Mlycd, H1f0, Cyb5r3, Cnksr3, Dap, Rab25, Gorasp2, Xbp1, Rab26, Tmem219, Nt5dc2, Rpn2, Aldh6a1, Ddost, Aldh1a1, Tle6, Spint2, Egf, Dpp9,
Naga, Rnh1, Hip1r, Insig1, AA986860, Slc35h1, Rhov, Ucp2, Syvn1, Ppard, Spink1, Rps13-ps1, Gatm, Nr1h4, Gstt3, Slc25a47, Tmem97, Sec23b, Tmem135, Reg1, Kdelr1, Gale, Clptm1l, Sphk1, Psph,
Proc, Igsf23, Fam13a, Myo1d, Slc38a10, Lpin3, Nucb2, Hspb6, Ufsp2, Zfp706, B4galnt1, Scamp4, Pcca, Bmp3, Gc, Pex2, Mecr, Plpp5, Nol7, Creb3l4, Gm6166, Mroh1, Tsga10ip, Rnpepl1, Krt18,
Prss2, Snd1, Ssr2, Sgsm3, AU040320, Gpr108, Vps8, Slc39a7, Entpd4b, Krt8, Macrod1, Chrm3, mt-Nd3, Jmjd8, Mydgf, Fam174b, Upk1a, Myo15b, Elapor1, Tcim, Pcbd1, Gbe1, Smim14, Selenbp1, Ddrgk1,
Try5, Pde4a, Atf4, Atp6-ps, Epn1, Tspan13, Ggt1, Pigf, Fdps, Slc25a1, Bet1, Yipf2, Gmds, Cope, Creld2, Trappc6a, Derl3, Zyx, Fam167a, Gfpt1, Parm1, Ak3, Ap1m2, Abracl, P4hb,
Prpsap1, Fdft1, Cyp2j6, Uba5, Sec16b, Bicdl2, Gm21451, Serpinf2, Tmem63a, Srp54a, Pycr1, Pdia3, Liph, GM11518, Slc7a4, Golga5, Cabp2, Naglu, Parp16, Bckdhb, Neu1, Anxa13, Yif1a, Slc66a2, Manf,
GM43738, Pxmp4, Sec11c, Gpihbp1, Tmem214, Trabd, Il34, Gpt, Sdf2l1, Lrig1, Fkbp11, Tlcd3a, Sephs2, Bdh1, Asl, Hyou1, Capn5, Fbxo16, Nphs1, Nipal1, Ssr1, Cldn3, Gm16867, Sec31a, Rbbp9,
C1qa, Gstt2, Hspa5, Tlcd4, Erp27, Ppib, Sel1l, Cpb1, Amy2b, Scd2, Calr, Idh2, Pbld2, Pld3, Snx22, Ostm1, Reg3d, Kcnip2, Entpd4, Tmbim6, C1rl, Muc3a, Grhpr, Herpud1, Ica1,
Ap3s1, Vtn, Spns2, Mmp15, Sgsm1, Fxyd3, Trbc2, Stard10, Chst2, Pdk2, Gm14038, Pdia6, Sil1, Spint1, Hsbp1l1, Lxn, Rhog, Ddt, Ebp, Srebf1, Dcaf11, Gm28661, Cog6, Pcyt2, Tmprss4

Down-regulated or lower (250):
4933427D14Rik, Acan, Acap2, Ackr3, Actb, Adamts7, Adamtsl1, Adgrl1, Afap1, Afap1l2, Aff3, Aif1l, Akt3, Amotl2, Anp32e, Apba2, Arhgef17, Arhgef25, Arnt2, Asxl3, Atp8b2, Axin2, B4galt5, Bnc2, Cacna1g,
Cacna1h, Cadm1, Cald1, Cavin1, Ccnj, Cdan1, Cdc27, Cdca7, Cdh11, Celf2, Cep170, Cep68, Cers6, Chd3, Chst3, Clec14a, Clmp, Cnpy4, Col11a2, Col27a1, Cpne1, Cpxm1, Crabp1, Cracd, Creb1,
Crkl, Cse1l, Cwc22, D630003M21Rik, Dact1, Dcbld2, Dchs1, Dcx, Ddi2, Ddx6, Dip2c, Dnaja1, Dnmt3a, Dusp7, Dync1li2, Dzip1, Dzip1l, Edil3, Eeig2, Eml4, Epb41l2, Epb41l3, Etv3, Fam171b, Fam81b,
Fbl, Fbln5, Fgf9, Flnc, Flrt1, Fn3krp, Foxn3, Frem1, Fzd7, Gas7, Gja6, Gli3, Gm13534, Gm28438, Gm5641, Gm5909, Gm7658, Gm9726, Gpc6, Gpm6b, Grb10, Gtf3c4, Gucy1a1, Gucy1b1, Gxylt2,
Has2, Hdac4, Heg1, Hip1, Hoxb3, Hspa1b, Hspa8, Igf2bp2, Ipo13, Irs1, Kbtbd2, Kcnj2, Kctd15, Kdm2b, Kif26a, Kif3a, Klhl11, Klhl29, Klhl9, Kpna4, Lama1, Lats2, LHFP, Lix1l, Lpar1,
Lrp3, Map4k4, Mapk6, Mark1, Mcc, Mex3a, Mfhas1, Mgat5, Mical3, Mid1, Mllt6, Mmrn1, Mn1, Pfn2, Mtss2, Ncam1, Ncoa3, Ncs1, Nell2, Nhsl2, Nkd1, Nlgn2, Nlgn3, Notch3, Npnt,
Nr2f2, Nras, Nucks1, Nup205, Obi1, Olfml1, Oprd1, Osr1, Paip1, Pbx1, Pcdh18, Pde3a, Pdp2, Phf6, Phldb2, Pip4k2b, Pkia, Pnoc, Podxl2, Polr1g, Ppp1r18, Prdm11, Prex1, Prickle2, Prkd3,
Ptn, Rab8b, Rabgap1, Rbfox2, Rbm15, Rbms3, Rbp1, Rdh10, Reck, Rerg, Rest, Rhbdl3, Rhobtb3, Robo1, Ror1, S1pr3, Satb1, Scn2b, Scube3, Sdk1, Sec23a, Senp5, Sesn3, Sfrp1, Shc2,
Sinhcaf, Ska2, Slc38a1, Slc38a4, Slit2, Snai2, Sncaip, Sox11, Sox4, Sox8, Speg, Srpk1, Syt2, Tcf7, Tet3, Tfrc, Tgfbr1, Tgm7, Tnpo2, Tns3, Tpm3-rs7, Tril, Tro, Tshz2, Tspan14,
Ttc3, Ubfd1, Ubxn7, Urb2, Usp37, Utp15, Vangl2, Vcl, Wnt5a, Zbed6, Zbtb34, Zc3hav1l, Zcchc24, Zfp146, Zfp334, Zfp354c, Zfp423, Zfp451, Zfp462, Zfp60, Zfp618, Zfp763, Zfp84, Zfta, Zmym1

Study: GSE77896
